Organism: Rattus norvegicus
Source: Enrichr library DrugMatrix
Set type: genes differentially expressed in rat or human cells and tissues after a compound
Resource: https://ntp.niehs.nih.gov/drugmatrix/

Up-regulated or higher (277):
A2m Abhd2 Acadvl Acsl4 Adi1 Adm Aifm1 Akr1a1 Akr1c14 Akr7a3 Alcam Aldh3a2 Ammecr1l Anxa1 Apcs Apoa1 Apoa5 As3mt Atg101 Atp5f1c Atp5mc3 Atp5pb Atp6v1c1 Atp6v1h Babam2
Bcap31 Bcas2 Bola1 Btf3 Bzw1 C17h6orf62-ps1 C18h18orf32 C2 C4bpa C4bpb C5l1 C9 Calm2 Canx Cavin3 Ccdc86 Ccl6 Cd302 Cd74 Cdc50a Cdh17 Cdo1 Cdv3l1 Cfap20 Cfi
Churc1 Cideb Cisd1 Cks1b Clp1 Col4a1 Cops4 Cops9 Cox14 Cox7b Cp Cpt1a Csad Cstb Ctsl Cxcl1 Cyp1a2 Cyp2c6 Cyp3a18 Cyp51 Ddc Ddx6 Degs1 Dnaja2 Dnajb9
Dnajc15 Uox Dpys Dus1l Dusp11 Ece1 Eef1b2 Eef1e1 Eef2 Egfr Eif2s1 Eif2s2 Eif4a1 Eif5 Emc3 F10 F5 Fetub Fmo3 Fmo5 Ftcd Fth1 Gbe1 Gc Gda
Glul Gnmt Gpat4 Gpnmb Gstm1 Gsta3 Hacl1 Hao2 Havcr1 Hdip1 HSD3B Hspa8 Il6r Isca2 Itih4 Ivns1abp Jagn1 Klf9 Pnp Lman1 Lmbrd1 LOC679725 Lrp6 Ltap1 Manf Map2k5
Mat1a Mgat4b Mgmt Minpp1 Mrpl16 Mrpl28 Mrpl32 Mrpl43 Mrps33 Mrps7 Mtss1 Mtx2 Nap1l4 Ndfip1 Ndufa5 Ndufb11 Ndufb8 Nek7 Nifk Nme1 Nme2 Nob1 Nop58 Npm1 Nudt21
Nudt4 Nufip1 Orm1 Osbpl9 Pah Papss2 Park7 Pcbp1 Pdia5 Pemt Pfdn1 Pfkfb1 Pgcka1 Phb2 Phpt1 Pigu Pkp2 Plpp2 Plrg1 Pmpca Pnpla2 Polg2 Ppa1 Ppm1b Prelid1
Prkar2a Psma5 Psma6 Psmc2 Ptcd3 Pttg1ip Puf60 Pum3 Pxmp4 Rab11a Rab17 Rab5if Rbbp7 Rbis Rbm39 Rcl1 Rdh16 Retreg1 RGD1563521 Rida Rnf10 Rnps1 Rpl10a Rpl32 Rpl6
Rps11 Rps15 Rps17 Rps19 Rps20 Rps6 Rps8 Rraga Rsl1d1 S100a16 Sar1b Sc5d Scp2 Sds Sec23b Secisbp2l Selenoh Selenop Sephs2 Serpina10 Serpina3c Serpina3m Serpina3n Serping1 Sert1
Slc22a18 Slc38a4 Slco2b1 Smim14 Snw1 Snx5 Spcs3 Spp2 Srrm2 Stat3 Stmn1 Sumo3 Tacr1 Tars1 Tbca Tceal8 Tcp1 Terf2ip Tgoln2 Timm10 Timm23 Timm8a1 Tm4sf4 Tm9sf2 Tmed7
Tmem11 Tmem126a Tmem14c Tmem256 Tmem50a Tor1aip1 Trap1 Tubb4b Txn1 Txnip Uba2 Ube2b Ube2g2 Ubl3 Uqcc2 Uqcrh Use1 Vdac2 Vdac3 Vtn Washc3 Wbp1l Wbp2 Wdr12 Yrdc
Zfand6

Down-regulated or lower (323):
Hmga2, Mrpl41, Atp5f1d, Id2, Hadh, Bsg, Rab38, Rufy3, RGD1309362, Hrg, Rarres2, Atosa, Ndufv2, Zswim8, Il1rap, Tpt1, Apoc1, Echs1, Ibsp, Fads2, Hsd17b6, Acss2, Kank1, Plk2, Cxcl12,
Smim7, Atp5f1a, Dennd2b, Depp1, Coq9, RT1-DMb, Rnaset2, Hsd17b10, Mpnd, Eci3, Snrnp25, Tent2, Sigmar1, Txndc15, Urah, Helz2, Pabir1, Abi1, Gstt3, Gamt, Arl8b, Hspe1, Anapc5, Cpb2, Atp5mc1,
Chac1, Hoga1, Mpc1, Grhpr, Stac3, Ces1e, Mpst, Macrod1, Apoa2, Ahcy, Tst, Pecr, C1qb, Mst1, Fabp7, Chst10, Tmed9, Nrep, Ghdc, Gk, Aox1, Cyp2c22, Fmo1, Sdf2l1, G0s2,
Zfp36l1, Adh4, Pdia4, Col18a1, Fdft1, Nit2, Fos, Tnfsf12, Ccs, Slc22a7, Smpd1, Gjb1, Shmt2, Cisd3, Fcna, Erp29, Rdh7, Trpm7, Cyp2e1, Micos10, Vegfa, Apoe, Acsl1, Tsku, Rbp1,
Cyp2a2, Cnot10, Ndel1, Itih3, Nfe2l2, Cbs, Tfrc, Pigr, RGD1564906, Acaa2, Cyb5a, Mgat1, Slc2a2, Tsc22d1, Fah, Dgat2, Mvd, Ppp4r1, RGD1565157, Zfp36, Vps51, Gsta2, Acly, Dpyd, Acaa1b,
Plaat3, Dohh, Gucy1b2, Cmbl, Rpl29, Ctsc, Cth, Pgrmc1, Ephx2, Amacr, Lamtor2, Slc25a30, Pphln1, Alad, Slc19a2, Cpeb4, P4hb, Zdhhc16, Rnase4, Ttc1, Katnbl1, Gclm, Ebp, Pnrc1, Acads,
LOC364802, Yipf5, Phlda3, Abcc6, Hpn, Stbd1, Mrps5, Ier2, G6pc1, Plpp3, Cd14, Creld2, Trappc6a, CES5, Cdh1, Prdx1, Mtarc2, Psmb4, Arap1, Gclc, Osgin1, Galnt11, Tmem97, Stx18, Serpind1,
Il1a, Etfb, Tmem150a, Arhgef19, Bkgd, Decr1, Inmt, Rack1, Rpsa, Lypla1, Baat, Tmt1a, Ang, Akr1d1, Cyp7a1, Pck1, LOC120101643, Maob, Slc27a2, Btg2, Hsd17b2, Selenbp1, Ttn, Ca3, Nipsnap1,
Nr1h4, Slc25a25, Chmp5, Prodh1, Insig2, Nr0b2, Pgrmc2, Mif, Sod1, Carhsp1, Fyttd1, Myh9, Upb1, Plg, Prph, Comtd1, Asic3, Nudt16, Ppp1r3c, Pxmp2, Nars2, Bckdhb, Retsat, Glod5, Dhtkd1,
Samm50, Amfr, Sult2a1, Hp, Eif3g, Commd10, Ei24, Acox1, Atf3, Fads1, Cyp3a23-3a1, Sccpdh, Gadd45a, Tmem205, Rcbtb2, Cyp4f6, Nsdhl, Ppcs, Tln2, Selenof, C1qa, Fasn, Copz1, Atp5mc2, Psmd11,
Oaf, Pfdn5, RT1-Da, Pex5, Adamts1, Psme1, Ugt2b15, Arf5, Ostf1, Exosc4, Ldha, Tmem176a, Pklr, Slc22a1, Prodh2, Khk, Luc7l2, Slc10a1, Fgb, Dram2, Aldh6a1, Haao, Gck, Stat2, Ndufb10,
Nlgn2, Vrk3, Lias, Asgr2, Alb, Uso1, Sparc, Serf2, Cyp2c11, Jun, Slc38a2, Herpud1, St3gal6, Slc25a3, Dhrs3, Xylb, Pbld1, Popdc2, Pkig, Sult1e1, Sult1a1, Dcxr, Lcat, Tram1, Anp32a,
Stard10, Psmg1, C3, Pon1, Suclg1, Tat, Sdc2, Srd5a1, Hspa5, Ces1c, Comt, Rpl35a, Acadm, Msmo1, Adh1c, Pmvk, Pgk1, Pdk1, Oas1k, Lhpp, Fabp1, Adtrp, Tpd52l2

Gene list: Butenafine-150 mg/kg in Corn Oil-Rat-Liver-3d
